# CRCGN008_HEPG2_24H:O10

Organism: Homo sapiens
Source: Harmonizome dataset Carcinogenome Chemical Perturbation Carcinogenicity Signatures
Set type: small molecule perturbation
Association: gene-small molecule perturbation associations by differential expression of gene following small molecule perturbation
Measurement: gene expression by L1000 assay

beta-carotene 2.53 um perturbation at 24 h in HEPG2 (Carcinogenome)

Increased expression (57):
GPER1, STK10, ATP11B, PLS1, ADRB2, NR3C1, GFOD1, MYLK, NOSIP, INPP4B, MAMLD1, SSBP2, CHN1, ARL4C, SFTPB, CCL2, CYCS, KCNK1, MAP7, IKBKE, NOL3, DYNLT3, GSTZ1, EZH2, TBC1D31,
MTM1, SMIM40, MYH3, USP6, TXNL4B, NEK7, NFATC4, LOC122526780, TLR4, KIF20A, USP6NL, CPSF4, BAX, MKNK1, NOC2L, EPHA3, AP3B1, XYLT1, CYTH3, SMARCD2, CDK19, SNX10, CHRNA5, RBMXL2, WNT3,
YRDC, HARS1, CREB1, FTCD, ANKS1B, SACM1L, UBXN2B

Decreased expression (45):
LDHD, ZNF586, TNFRSF21, ZMIZ1, PCNA, CCNB2, TIMM9, MTFR1, HMG20B, SLC35F2, OXA1L, ILK, PDE2A, ITGB1BP1, CAB39, EXT1, RNF167, RHOG, TXNDC9, LRP10, RNF24, ACTR1B, NLRP4, MMD, HSPA8,
LRRC41, SCAND1, TRMT61B, LSM1, TNFRSF13B, SEZ6L2, UNC13D, ARID3B, ALKBH4, TMEM243, ST6GALNAC2, RDH14, ADNP, SELENOW, ZNF7, RBM15B, SPATS2, ZNF587, HCK, PSMD2
